Organism: Homo sapiens
Source: Enrichr library LINCS L1000 Chem Pert
Set type: genes differentially expressed after treatment with a drug or compound
Resource: https://clue.io/

Up-regulated or higher (96):
ABCA1, ADAMTS8, ADCY2, ADCYAP1, AGO2, AKAP13, AKTIP, AP2S1, APAF1, ASMTL, ATP2A3, AURKA, BFSP2, CASKIN2, CCR1, CDHR1, CENPN, CEP97, CFH, CHD1L, COL4A1, COPZ2, CROCC, CTF1, CTRB2,
DICER1, DNAJB2, DPF2, DPM2, DTL, DTNA, DUT, DYRK1B, EDA2R, FAM234B, FPGS, GABRP, GDI2, GLP2R, GOLPH3, GYS1, HAVCR1, HNF4G, HOMER2, HSP90B1, HUS1, IL6ST, INHBE, ITGA2, ITGB5,
JPT2, KRIT1, KRT5, L1CAM, LAMA4, LDB3, MAIP1, MVB12B, NFATC3, NFIB, NPHP4, NREP, NUDT21, OGT, PKLR, PLSCR2, PLXDC1, PMS2P5, PODXL, POLR2K, PRNP, RASA1, RB1, RBM15B, RERE,
RFPL2, RFX1, RNASEH2A, SLC27A3, SLC29A1, SLC3A2, SMC1A, SNCA, SNHG20, SOD2, SOX11, SPINK2, SQLE, SRC, TBC1D1, TCF12, TM4SF1, TNFRSF11B, TRAK2, UTP14A, ZNF586

Down-regulated or lower (99):
- CALHM2 (calcium homeostasis modulator family member 2)
- PPP4C (protein phosphatase 4 catalytic subunit)
- EVA1B (eva-1 homolog B)
- IL6ST (interleukin 6 cytokine family signal transducer)
- HLA-DRA (major histocompatibility complex, class II, DR alpha)
- SCAND1 (SCAN domain containing 1)
- CAMK2B (calcium/calmodulin dependent protein kinase II beta)
- MAB21L1 (mab-21 like 1)
- EPX (eosinophil peroxidase)
- BCAT1 (branched chain amino acid transaminase 1)
- SLC25A16 (solute carrier family 25 member 16)
- ZZZ3 (zinc finger ZZ-type containing 3)
- CD47 (CD47 molecule)
- GFPT1 (glutamine--fructose-6-phosphate transaminase 1)
- ACSL1 (acyl-CoA synthetase long chain family member 1)
- PRMT8 (protein arginine methyltransferase 8)
- MYL9 (myosin light chain 9)
- CHRNG (cholinergic receptor nicotinic gamma subunit)
- LILRA6 (leukocyte immunoglobulin like receptor A6)
- ABCF3 (ATP binding cassette subfamily F member 3)
- ATP5MJ (ATP synthase membrane subunit j)
- CDK16 (cyclin dependent kinase 16)
- CBLB (Cbl proto-oncogene B)
- CDC42BPA (CDC42 binding protein kinase alpha)
- AICDA (activation induced cytidine deaminase)
- ZNF821 (zinc finger protein 821)
- TJP1 (tight junction protein 1)
- EFR3B (EFR3 homolog B)
- ZNF862 (zinc finger protein 862)
- ERN2 (endoplasmic reticulum to nucleus signaling 2)
- CBX8 (chromobox 8)
- HOXB8 (homeobox B8)
- SKIC8 (SKI8 subunit of superkiller complex)
- CREB1 (cAMP responsive element binding protein 1)
- GNB5 (G protein subunit beta 5)
- CALU (calumenin)
- CACTIN (cactin, spliceosome C complex subunit)
- HBB (hemoglobin subunit beta)
- NR3C1 (nuclear receptor subfamily 3 group C member 1)
- CACNA1I (calcium voltage-gated channel subunit alpha1 I)
- C2orf68 (chromosome 2 open reading frame 68)
- FN1 (fibronectin 1)
- TMEM230 (transmembrane protein 230)
- ARHGAP33 (Rho GTPase activating protein 33)
- ASGR2 (asialoglycoprotein receptor 2)
- APMAP (adipocyte plasma membrane associated protein)
- CDC14B (cell division cycle 14B)
- AP3S2 (adaptor related protein complex 3 subunit sigma 2)
- CLEC7A (C-type lectin domain containing 7A)
- CRYZ (crystallin zeta)
- GOLGB1 (golgin B1)
- ATP6V0E1 (ATPase H+ transporting V0 subunit e1)
- SINHCAF (SIN3-HDAC complex associated factor)
- EIF5A (eukaryotic translation initiation factor 5A)
- EPHX2 (epoxide hydrolase 2)
- ALDOA (aldolase, fructose-bisphosphate A)
- ALAS1 (5'-aminolevulinate synthase 1)
- DHRS2 (dehydrogenase/reductase 2)
- ALDH4A1 (aldehyde dehydrogenase 4 family member A1)
- BCLAF1 (BCL2 associated transcription factor 1)
- RPL39L (ribosomal protein L39 like)
- HNRNPL (heterogeneous nuclear ribonucleoprotein L)
- NR3C2 (nuclear receptor subfamily 3 group C member 2)
- NAXD (NAD(P)HX dehydratase)
- ZZEF1 (zinc finger ZZ-type and EF-hand domain containing 1)
- ALDH9A1 (aldehyde dehydrogenase 9 family member A1)
- CCDC25 (coiled-coil domain containing 25)
- FAM120A (family with sequence similarity 120 member A)
- EIF1AX (eukaryotic translation initiation factor 1A X-linked)
- ZSCAN2 (zinc finger and SCAN domain containing 2)
- SENP6 (SUMO specific peptidase 6)
- CRK (CRK proto-oncogene, adaptor protein)
- IGSF3 (immunoglobulin superfamily member 3)
- C2orf72 (chromosome 2 open reading frame 72)
- DICER1 (dicer 1, ribonuclease III)
- TWF2 (twinfilin actin binding protein 2)
- ZSCAN18 (zinc finger and SCAN domain containing 18)
- SMAD3 (SMAD family member 3)
- AJAP1 (adherens junctions associated protein 1)
- COLGALT2 (collagen beta(1-O)galactosyltransferase 2)
- NQO1 (NAD(P)H quinone dehydrogenase 1)
- STAMBP (STAM binding protein)
- ESRRA (estrogen related receptor alpha)
- CEP83 (centrosomal protein 83)
- PLS1 (plastin 1)
- ATG4A (autophagy related 4A cysteine peptidase)
- ELK1 (ETS transcription factor ELK1)
- TBC1D9 (TBC1 domain family member 9)
- ATP2A3 (ATPase sarcoplasmic/endoplasmic reticulum Ca2+ transporting 3)
- CAST (calpastatin)
- APOC1 (apolipoprotein C1)
- BAD (BCL2 associated agonist of cell death)
- CNOT4 (CCR4-NOT transcription complex subunit 4)
- LSR (lipolysis stimulated lipoprotein receptor)
- CLEC1B (C-type lectin domain family 1 member B)
- IER3 (immediate early response 3)
- COL8A1 (collagen type VIII alpha 1 chain)
- MCM3 (minichromosome maintenance complex component 3)
- IGF1R (insulin like growth factor 1 receptor)

Gene list: CPC012 NEU 24H-BRD-K69406317-10.0
